ZBED2
Homo sapiens, Harmonizome dataset CM4AI KOLF21J CRISPRi Gene Perturbation Atlas

zinc finger, BED-type containing 2.  (NCBI Entrez Gene Database, 79413)

Set type: gene perturbation
Association: gene-gene perturbation associations by differential expression of gene A following perturbation of gene B
Measurement: gene expression by RNA-seq

Increased expression (244):
CACNA2D4, TCF21, SLC39A5, CSDC2, LYNX1, PECAM1, ASB14, P3H3, PSORS1C2, LGALS7B, ABCB5, RGPD5, ZNF441, PCDHGC3, NNMT, PPIE, TMEM71, ITGAL, ITGAM, MPP4, RAD9B, LRIT3, GAL3ST2, ITIH2, CALR3,
MS4A12, ABI3BP, PCDHA8, TXNDC2, IMMP1L, PRICKLE4, KLHL35, NKX3-2, IKBKE, PI16, SLC26A1, FOXD1, PCDHB11, HTR6, COL20A1, INHBB, CD300E, NYAP2, TRIM15, H3C14, GUCY2D, FSCN2, S100A7, GNRH2, HLA-DRB1,
BMP3, CLEC14A, FOXA2, C11orf87, MED16, MPPE1, UGP2, PCDHB9, TMEM244, CCNB3, PTGS1, SGPP2, SLC25A41, CSTL1, PAX6, SP6, SPMAP1, NFILZ, PHAF1, CCDC187, DYNC2I1, MACIR, PMIS2, CPLANE1, H3-5,
SELE, SPATS1, SCEL, PEAK3, CIBAR2, FAM90A12, SPMIP9, DRC5, SPATA31H1, SPEGNB, NOTCH2NLB, CRIPTO3, LOC124906010, LOC124903233, SMIM45, OR52P1, TMPRSS6, TMPRSS4, WDR64, S100P, CCR3, CCDC124, SLC12A3, PLCB1, BHLHA9,
PLEKHA7, TIPE3, ZNF575, GOLGA7B, FCER2, GSC, ALG10B, MYEOV, TSPAN1, SPATA22, IMPG1, GATA2, GATA5, NDP, LTA, ABCB11, GDF6, FGFBP1, FAM43B, SERPIND1, MAP3K19, ADAM2, SULT2A1, CPA3, CHURC1,
CCDC27, C22orf42, BCO1, ISLR, PATE4, KLK14, FAM163A, BPI, ZHX3, PCDHGB4, PCDHGB2, LRCOL1, FNDC1, MYADML2, DNAH10, CLDN34, EFCAB3, THTPA, QNG1, EGR2, ZNF595, ASTL, CITED1, SERPINB7, MEIS1,
HPGDS, ATP7B, LAMB3, DRC7, ZNF831, SLC36A2, GOLGA8M, GOLGA8T, RIPK3, FAIM2, CHRNA4, ALDH5A1, ITGB3, SLC17A8, RBM24, TSLIG3A, IFFO1, CA5A, UBXN10, CSF1R, C1orf105, BCL2A1, PRR29, TCN1, MMP19,
TRAF3IP3, IFITM10, CASR, SLX1B, SPNS3, TTC36, A1CF, TMPRSS13, GALNT5, KIF12, SLC22A6, SGCA, MAFA, WFDC13, ZC2HC1B, OR6B3, DCST1, IRX1, ZFP36, NLRP9, GRAP2, CLCA1, SLITRK1, POU3F3, ADAMTS18,
LPAR5, ACKR1, PRND, MC5R, HSPB9, APOL6, FCN1, FCN3, CD8B, ATL3, SLC12A9, VMP1, SAAL1, DNMT3A, SLC48A1, MYO5B, GET1, GFRA2, ATP1A3, BROX, EDF1, GNA11, TMEM74, TMEM221, SOX13,
GALNT4, TRMO, MAN2A1, UNG, BRD3, NEURL2, PPP1CB, VANGL2, ALCAM, DCLRE1A, SYNJ1, COX15, ZFP1, NRL, ORMDL1, SIRT6, LUZP2, CNTNAP3, VPS53

Decreased expression (102):
RFX4, P4HA3, OR52A1, BIK, TENM4, CYP4V2, CRIP2, FERMT3, SNORC, ABCA2, IL17RD, RNF41, SULT1A2, CROT, SNAP23, MID1, LEP, CEP19, C19orf38, TDO2, TCEAL2, GSTT2, CIROZ, TMEM191C, JHY,
STAT1, CCER2, MYL10, SPATA2L, CNTN3, AP3B1, PIWIL1, MYOT, INO80E, ADAMTS5, CHRNG, NXPH4, CNTNAP4, SLC25A45, SGK2, ASCL2, ICMT, SHOX, SMIM22, KRT7, S100A14, CYP2C18, CLUL1, SSR3, BAHCC1,
SFRP5, KDM2B, PDHB, SLCO2B1, ACTN1, CCNA1, WDFY3, AOC3, CCNK, TMEM156, KCNK15, CTNND1, RP1, TMEM220, MACROD1, ZNF207, SMYD3, ASAP1, MMP28, DISP2, FHL3, RAPGEF2, MRPS31, FAM161B, HSD17B3,
RPL5, FKTN, PTRH2, DHODH, MTA3, TYW2, RPS6KB1, NQO1, TRIM58, CX3CL1, CSF1, TMEM267, PAXIP1, RSBN1L, SNX1, CYGB, CSTPP1, PTPRD, PPP1R18, GSTO2, UBE2E3, ATP6AP2, GRSF1, TRAPPC2, ZNF222,
CRIP3, RNF212
